# L-165041

Organism: Homo sapiens
Source: Enrichr library LINCS L1000 Chem Pert Consensus Sigs
Set type: genes differentially expressed after treatment with a drug or compound
Resource: https://maayanlab.cloud/sigcom-lincs/#/Download

Up-regulated or higher (248):
PORCN, CRK, MFSD12, GPD1L, SRM, ISG20L2, POLR3G, P3H2, NDRG1, KLK10, DEGS1, SCGB2A1, IMPA2, ASRGL1, BOP1, MT1E, CLDN8, MT1H, PRR7, NMRK1, IRAK1, IMPDH2, PDZRN3, MAGEA6, CHD7,
IFRD2, SLC4A4, EREG, AK4, CRTC3, THEMIS2, CHL1, CIAPIN1, CALML3, MAFB, RRS1, MCM3AP, RRM2, TCIRG1, ID3, CSRP2, ISG15, MT1HL1, PLA2G4A, NUP85, MAF, ATP5F1D, IDH2, PPIF, PRKD3,
FAM168A, EOGT, SLC43A3, IL6R, PALMD, PRAME, ANKRD27, GYS1, DUSP7, PTPRZ1, BRD7, ZFP36L2, EPN2, KLHL21, LCP1, AREG, RCBTB2, TNFSF10, WDR3, RIPK4, WWC1, CA4, ITIH5, ZNF586, MT1X,
PODXL, KANK1, EDN3, AQP3, TFAP2C, NOL3, FBL, ADM, CSTA, CES2, CYP4B1, AMMECR1, AKR1B10, BTG2, TRIM22, ST14, PAK1, MX1, OXA1L, XK, SERPINB2, ECHDC3, MATN2, AFG2B, TATDN2,
PIEZO1, ZIC1, GPM6B, TIGAR, SALL1, CX3CR1, EYA2, AOC1, EHD3, MKNK2, NAAA, MMD, IPO13, TMEM164, CDH16, CAPN15, IFI16, SERINC5, CXCL5, RBM34, ARHGAP6, LTF, PUS7, PRDX2, ITPRID2,
ZNF395, UBE2G2, INHBA, TKT, NOP16, MT2A, TMEM158, MYH11, PNMA8A, PHACTR4, AKR1B1, GREM1, FAIM, ACTA2, MAGEA3, LEF1, SFRP4, TKTL1, DSTYK, CA12, OLFML2A, ZNF562, CHST2, ANXA1, HMGA1,
ZNF589, UBA1, EMP2, CIZ1, CXCL14, IFIT3, POPDC3, FZD10, KRT15, PDIA5, NUP210, GNPTAB, CRYAB, OLFM4, SCRIB, MMP3, TUBA4A, NETO2, FOLR1, NRN1, TFDP1, PTHLH, FBXL12, PCSK5, BPHL,
UBE2E3, ANPEP, ALDH1A3, STK10, RRAD, RNF128, MAGEA12, CSNK1E, ADA2, INAVA, IGF2BP3, NOTCH2NLA, TGFA, CDH1, KRT14, TOR1A, GPI, LSM5, NID1, SMYD2, RREB1, FLNA, FST, FGFBP1, GEMIN4,
PRKCD, VTCN1, IGF1R, ID1, PFKFB3, KCNJ16, HSD11B2, GOLGA8A, PDLIM4, IFI6, IFI44, NUP62, KCTD12, ZBTB16, CARD10, NUDT9, ZNF512B, SOX17, TFPI2, RBM38, DGKZ, VCAN, TNPO3, CDV3, KRT5,
TOR3A, IARS2, FASTKD5, NLRP2, ODC1, TP53I3, CDC20, OPN3, PALLD, WDR43, SFRP1, SNRPE, TBL1XR1, ELOVL1, CLTB, IFIT1, FCGBP, KLK11, CXCL8, CLNS1A, PLLP, SNX1, MME

Down-regulated or lower (245):
AQP1, HOPX, ENPP2, NR1D2, GZMB, PRKCB, CCL4, RAPGEF5, CDKN1B, MANSC1, RBP4, FOLR2, DNAJB9, PLXND1, DDIT4, CEACAM6, SH3BGRL, DNAJC12, FTH1, GOT1, CD2, PTPN13, CLU, SELE, CEP57,
ZBTB38, DLK1, TGFBR2, SYT1, AHI1, GSTA4, GLO1, MLF1, COX7A2, FAM117A, KRT18, SERPINB9, PLCB3, PNMA2, SDS, ME1, SCRG1, CD55, ATP8A1, PENK, NCK1, RAMP1, AUTS2, CCL5, GALNT7,
CRIP2, TUBA1A, DAB2, PLD3, SPRY1, ACOT9, RGS1, AGR2, LMAN1, SRC, VSIG4, ST6GALNAC5, JMJD6, FGFR3, HNMT, RAB32, PBX1, RABGAP1L, CD200, BEX1, RABAC1, CTSE, TFPI, IGFBP1, MGST3,
PLA2G4C, RHOB, PECR, ISL1, TCEA2, HBP1, CLTC, RGS2, HLA-DPB1, IDO1, ENPP1, GZMK, BCAS1, HOXA5, GLUL, HAMP, CREM, TIPRL, DDIT3, TMOD1, TYROBP, SLCO2B1, CD52, CCL19, AMIGO2,
PJA2, PAN2, RND1, GATA6, CD163, CDO1, PNRC1, SLCO1B3, SCG2, EPS8, HSPA13, RIMBP2, ACAT2, STX1A, ABLIM1, DNAJB6, GPX3, REEP1, GCH1, SLC12A2, F7, ADGRG6, ASNS, GZMA, ANXA10,
TPSB2, ICA1, TSPAN13, SLC38A1, SOX9, RNASE1, CCL8, SELENOP, CDKN2A, SPARCL1, CTSZ, TOX3, ENOPH1, CD8A, SPAG16, LGR5, TDO2, GUCY1B1, CHGB, DBH, NUPR1, TFAP2A, RBKS, MXRA7, TSC22D1,
PPP1R3C, TARP, LCK, PON3, CYFIP2, CPA3, TCIM, LRBA, ADGRG2, RAB13, CYCS, HERPUD1, GOLPH3L, GSN, ETNK1, AGT, CCR5, BTBD3, SPINK2, RGS5, C2, PIK3R1, FBN2, HPGD, BASP1,
MPC1, A2M, MAP7, CD34, NNMT, CXCL9, ALDH1A1, C1QB, CYP1A2, TMEM59, CPD, CCNB1IP1, NPY, GABARAPL2, MYO6, MS4A1, PSD3, CTH, CDKN2C, IRF8, MCTP1, LYZ, PHACTR2, ANXA13, SCP2,
TLE4, SAMSN1, DAPK1, SULT2A1, PEG10, ACSL5, TPSAB1, UBL3, S100P, TFEC, PEG3, FAR2, PTP4A1, PLA2G2A, SLC10A1, MUC5B, SMAD5, TOB1, PDLIM3, SAR1B, SKP1, MS4A4A, CD69, TCTN1, SRGN,
BUD31, TNFAIP6, SLC7A11, VCAM1, C1QA, SHTN1, PLEKHF2, MCOLN1, GRIA2, IL13RA2, TXNDC9, PHOX2B, CDK17, NDUFB8, TM4SF4, ATP9A, IL2RB, CXCL13, TGM2, DEPP1
